# CPC014 HEPG2 6H-ei-215-10.0

Organism: Homo sapiens
Source: Enrichr library LINCS L1000 Chem Pert
Set type: genes differentially expressed after treatment with a drug or compound
Resource: https://clue.io/

Up-regulated or higher (117):
ABCA5 ABCA6 ABHD2 ABI2 ACO2 ACSBG1 ACTL8 ADAMTS7 ADH5 ADRA2A AKR1B1 ALX3 APMAP AQP1 ARHGAP35 ARIH2 ASB4 ASPN ASRGL1 ASXL2 ATP11A ATP2B3 ATP2C1 ATP6V0A1 ATXN10
BATF BAX BBIP1 BBS4 BCLAF1 C11orf71 C5 C6orf47 CA14 CACNA1I CACNG4 CACNG5 CALU CAPZA2 CARMIL1 CCDC59 CCHCR1 CCL25 CCL5 CD163 CD84 CD86 CDC14B CEP76 CEP85
CLTA CMAS CPD CR2 CRBN CRIM1 CROCC DLGAP4 DNAI2 DNASE1L1 DSG2 EBAG9 EHMT1 EN1 EPB41L2 FRMPD4 GABRB3 GAPDH GAS2 GPATCH1 GRM5 GTF2E2 GUCY2C GUF1 HLA-DRA
HNF4G HNRNPAB HOXA1 HOXB8 ICOS IL17RC ITGB4 JPT2 KCNA6 KIF5C KIRREL1 LAP3 MPP3 NABP1 NPHP1 NPHP4 NR0B1 NR0B2 NR3C1 PAN2 PAX4 PCDH7 PLCE1 PMS2P3 PPP1CA
PRCP PTK2B REX1BD SH3BP5 SLC5A6 SMNDC1 SMYD3 SORBS3 SPAG7 SZRD1 TBC1D1 TBC1D9 TIPARP TMPRSS5 TRAPPC3 UTP14A ZNF821

Down-regulated or lower (69):
- ADAR (adenosine deaminase RNA specific)
- ADCY9 (adenylate cyclase 9)
- ADI1 (acireductone dioxygenase 1)
- AGL (amylo-alpha-1,6-glucosidase and 4-alpha-glucanotransferase)
- ALDH3B1 (aldehyde dehydrogenase 3 family member B1)
- ANK1 (ankyrin 1)
- ANXA11 (annexin A11)
- B4GALT1 (beta-1,4-galactosyltransferase 1)
- BAD (BCL2 associated agonist of cell death)
- BBIP1 (BBSome interacting protein 1)
- BCAP29 (B cell receptor associated protein 29)
- BMP15 (bone morphogenetic protein 15)
- CALCRL (calcitonin receptor like receptor)
- CCDC30 (coiled-coil domain containing 30)
- CD40 (CD40 molecule)
- CD55 (CD55 molecule (Cromer blood group))
- CD68 (CD68 molecule)
- CD7 (CD7 molecule)
- CDK10 (cyclin dependent kinase 10)
- CLCNKB (chloride voltage-gated channel Kb)
- CLEC7A (C-type lectin domain containing 7A)
- COL8A1 (collagen type VIII alpha 1 chain)
- CRY2 (cryptochrome circadian regulator 2)
- CTTN (cortactin)
- DDX17 (DEAD-box helicase 17)
- DHRS2 (dehydrogenase/reductase 2)
- DNAH3 (dynein axonemal heavy chain 3)
- DR1 (down-regulator of transcription 1)
- ECEL1 (endothelin converting enzyme like 1)
- EGFR (epidermal growth factor receptor)
- EPHA3 (EPH receptor A3)
- FBRS (fibrosin)
- FPGS (folylpolyglutamate synthase)
- GALE (UDP-galactose-4-epimerase)
- GINS3 (GINS complex subunit 3)
- GNB1 (G protein subunit beta 1)
- GPAA1 (glycosylphosphatidylinositol anchor attachment 1)
- GUSB (glucuronidase beta)
- GUSBP11 (GUSB pseudogene 11)
- HBB (hemoglobin subunit beta)
- HFE (homeostatic iron regulator)
- HHEX (hematopoietically expressed homeobox)
- HHLA1 (HHLA1 neighbor of OC90)
- IGL (immunoglobulin lambda locus)
- IMPDH1 (inosine monophosphate dehydrogenase 1)
- IQGAP1 (IQ motif containing GTPase activating protein 1)
- JPT2 (Jupiter microtubule associated homolog 2)
- KDM5B (lysine demethylase 5B)
- KIF14 (kinesin family member 14)
- KLK13 (kallikrein related peptidase 13)
- KRT31 (keratin 31)
- LPCAT4 (lysophosphatidylcholine acyltransferase 4)
- MAP1LC3B (microtubule associated protein 1 light chain 3 beta)
- MAP2K2 (mitogen-activated protein kinase kinase 2)
- MBNL2 (muscleblind like splicing regulator 2)
- MSX1 (msh homeobox 1)
- MTMR7 (myotubularin related protein 7)
- NAV2 (neuron navigator 2)
- NCR3 (natural cytotoxicity triggering receptor 3)
- NPR1 (natriuretic peptide receptor 1)
- PTK2B (protein tyrosine kinase 2 beta)
- RASA1 (RAS p21 protein activator 1)
- RASGRP2 (RAS guanyl releasing protein 2)
- RB1 (RB transcriptional corepressor 1)
- RENBP (renin binding protein)
- SGF29 (SAGA complex associated factor 29)
- SRCAP (Snf2 related CREBBP activator protein)
- TBC1D31 (TBC1 domain family member 31)
- TEAD3 (TEA domain transcription factor 3)
